BD-60-XA25_10uM
Homo sapiens, Harmonizome dataset NIBR DRUG-seq U2OS MoA Box Gene Expression Profiles

Dose=10uM, N-[5-(7-chloro-1-propylbenzimidazol-2-yl)pyridin-2-yl]-6-methylpyridin-3-amine (Novartis, 68722459)

Link: https://pubchem.ncbi.nlm.nih.gov/compound/68722459
Set type: drug perturbation
Association: gene-drug perturbation associations by differential expression of gene following drug perturbation
Measurement: gene expression by RNA-seq

Increased expression (19):
- MYL6 (myosin light chain 6)
- RPLP2 (ribosomal protein lateral stalk subunit P2)
- RPL32 (ribosomal protein L32)
- RPL31 (ribosomal protein L31)
- UBE2C (ubiquitin conjugating enzyme E2 C)
- PRRX2 (paired related homeobox 2)
- THOC6 (THO complex subunit 6)
- LSM7 (LSM7 homolog, U6 small nuclear RNA and mRNA degradation associated)
- KRT18 (keratin 18)
- RPL18A (ribosomal protein L18a)
- SERP1 (stress associated endoplasmic reticulum protein 1)
- RANBP1 (RAN binding protein 1)
- PGA3 (pepsinogen A3)
- RPL37 (ribosomal protein L37)
- APEX1 (apurinic/apyrimidinic endodeoxyribonuclease 1)
- EIF4EBP1 (eukaryotic translation initiation factor 4E binding protein 1)
- DDIT4 (DNA damage inducible transcript 4)
- RPS15A (ribosomal protein S15a)
- TMA7 (translation machinery associated 7 homolog)
